Set: AD-55-EA62_0.01uM
Species: Homo sapiens
Database: Harmonizome dataset NIBR DRUG-seq U2OS MoA Box Gene Expression Profiles
Description: Dose=0.01uM, D-AP4 (Novartis, 1550579)
Link: https://pubchem.ncbi.nlm.nih.gov/compound/1550579
Set type: drug perturbation
Association: gene-drug perturbation associations by differential expression of gene following drug perturbation
Measurement: gene expression by RNA-seq

Increased expression (82):
- CST3 (cystatin C)
- MLF2 (myeloid leukemia factor 2)
- HSD17B10 (hydroxysteroid 17-beta dehydrogenase 10)
- COX6B1 (cytochrome c oxidase subunit 6B1)
- TNNI3 (troponin I3, cardiac type)
- RPS15 (ribosomal protein S15)
- RPL18 (ribosomal protein L18)
- TBCB (tubulin folding cofactor B)
- PHPT1 (phosphohistidine phosphatase 1)
- ATOX1 (antioxidant 1 copper chaperone)
- TIMM17B (translocase of inner mitochondrial membrane 17B)
- RPS5 (ribosomal protein S5)
- TMEM160 (transmembrane protein 160)
- MICOS13 (mitochondrial contact site and cristae organizing system subunit 13)
- DTYMK (deoxythymidylate kinase)
- RPL18A (ribosomal protein L18a)
- MZT2B (mitotic spindle organizing protein 2B)
- SCAND1 (SCAN domain containing 1)
- COX8A (cytochrome c oxidase subunit 8A)
- POLR2E (RNA polymerase II, I and III subunit E)
- C12orf57 (chromosome 12 open reading frame 57)
- RPLP1 (ribosomal protein lateral stalk subunit P1)
- MYL12B (myosin light chain 12B)
- NDUFB7 (NADH:ubiquinone oxidoreductase subunit B7)
- MZT2A (mitotic spindle organizing protein 2A)
- NDUFA9 (NADH:ubiquinone oxidoreductase subunit A9)
- PPP1CA (protein phosphatase 1 catalytic subunit alpha)
- CAPNS1 (calpain small subunit 1)
- ZNHIT1 (zinc finger HIT-type containing 1)
- RPS27 (ribosomal protein S27)
- PAFAH1B3 (platelet activating factor acetylhydrolase 1b catalytic subunit 3)
- AP2S1 (adaptor related protein complex 2 subunit sigma 1)
- FES (FES proto-oncogene, tyrosine kinase)
- FAAP20 (FA core complex associated protein 20)
- VPS28 (VPS28 subunit of ESCRT-I)
- RPUSD3 (RNA pseudouridine synthase D3)
- RPL35A (ribosomal protein L35a)
- NEDD8 (NEDD8 ubiquitin like modifier)
- TPI1 (triosephosphate isomerase 1)
- HSPB1 (heat shock protein family B (small) member 1)
- TMEM9 (transmembrane protein 9)
- HDGF (heparin binding growth factor)
- LSM7 (LSM7 homolog, U6 small nuclear RNA and mRNA degradation associated)
- NDUFB10 (NADH:ubiquinone oxidoreductase subunit B10)
- GAMT (guanidinoacetate N-methyltransferase)
- POLD2 (DNA polymerase delta 2, accessory subunit)
- FTL (ferritin light chain)
- ROMO1 (reactive oxygen species modulator 1)
- GUK1 (guanylate kinase 1)
- MRPL12 (mitochondrial ribosomal protein L12)
- FIS1 (fission, mitochondrial 1)
- SNX8 (sorting nexin 8)
- MCM4 (minichromosome maintenance complex component 4)
- NDUFA13 (NADH:ubiquinone oxidoreductase subunit A13)
- PYCR1 (pyrroline-5-carboxylate reductase 1)
- GSDMD (gasdermin D)
- APRT (adenine phosphoribosyltransferase)
- ERGIC3 (ERGIC and golgi 3)
- TIMM13 (translocase of inner mitochondrial membrane 13)
- DHX30 (DExH-box helicase 30)
- ERG28 (ergosterol biosynthesis 28 homolog)
- RPLP2 (ribosomal protein lateral stalk subunit P2)
- RPL28 (ribosomal protein L28)
- EDF1 (endothelial differentiation related factor 1)
- RPS19 (ribosomal protein S19)
- RABAC1 (Rab acceptor 1)
- HADHA (hydroxyacyl-CoA dehydrogenase trifunctional multienzyme complex subunit alpha)
- PRDX2 (peroxiredoxin 2)
- KEAP1 (kelch like ECH associated protein 1)
- LAMTOR4 (late endosomal/lysosomal adaptor, MAPK and MTOR activator 4)
- GPAA1 (glycosylphosphatidylinositol anchor attachment 1)
- C19orf33 (chromosome 19 open reading frame 33)
- ECHS1 (enoyl-CoA hydratase, short chain 1)
- AP2M1 (adaptor related protein complex 2 subunit mu 1)
- UBC (ubiquitin C)
- GAPDH (glyceraldehyde-3-phosphate dehydrogenase)
- CALR (calreticulin)
- ARL2 (ARF like GTPase 2)
- CARHSP1 (calcium regulated heat stable protein 1)
- TMEM214 (transmembrane protein 214)
- CCDC167 (coiled-coil domain containing 167)
- EIF6 (eukaryotic translation initiation factor 6)

Decreased expression (14):
RPL11, PTMA, CDKN3, RXYLT1, HPS4, EIF1, EEF1A1, RPL3, JTB, RRM2, VIM, MAGEA1, PXDN, RPL23
